Gene set: Anti-Cancer Compound Kushen Injection GSE78512 1
Species: Homo sapiens
Database: Enrichr library RNAseq Automatic GEO Signatures Human
Study: GSE78512
Set type: genes differentially expressed between conditions of a GEO RNA-seq study

Up-regulated or higher (250):
CMBL, PHPT1, LGALS3, TPSP2, KIFC3, PTK7, PMEPA1, FAS, MICAL1, SERINC2, KDM6B, SYNJ2BP-COX16, PTPRU, IER5, GADD45A, LIF, PLXNB2, MFGE8, ANGPT4, H2BC21, PER1, CDKN1A, ZNF219, GADD45G, IER3,
CDC42BPG, BHLHE40, ETS2, ATF3, ARVCF, SULF2, CDC42SE1, PISD, ANXA4, GDF15, GSN, BTG2, LCAT, IGFBP3, TSPAN31, JUNB, TNFRSF10B, P4HA2, TRAF4, CSRNP1, PRSS22, CYP1A1, FRMPD2, MEF2D, POFUT2,
ACHE, DDB2, CALCOCO1, ATP8B2, RHBDF1, MAMDC4, TNFRSF10C, ADORA1, STOM, FDXR, SERPINA3, NINJ1, AF011889.5, IFFO2, PINK1, PLK3, SGSM2, SDC1, LRP1, KANK3, GPRC5A, CCN5, GLTP, DUSP4, KRT15,
PGPEP1, TGIF1, ERBB2, PLXNB3, GRHL3, PIK3IP1, BTBD19, HES2, MB, TMC4, SESN2, KSR1, ULK1, ELAPOR1, PLA2G6, PROM2, IRF9, C14orf132, TP53INP2, CEL, KRT80, THAP8, TP53I3, RNASET2, UPK3BL1,
ACTA2, BMERB1, SOX9, SCRIB, PHLDB3, PHLDA1, IQCN, THBD, ORAI3, CH507-42P11.8, STX1A, KRT81, PNRC1, SERHL2, TOM1L2, ELF3, NTPCR, OVOL1, FSTL4, FOS, GLS2, EPHA1, FOSB, NDUFAF8, S100A9,
ZFYVE1, N4BP3, TAP1, MVP, EPHA2, SYTL1, PI4K2A, RND1, APOBEC3H, SUSD6, BAX, MAFK, PHLDA3, FBXO44, PMP22, SEPTIN9, FXYD3, NR1D1, SPRR1B, RASD1, CES2, GGT6, NOTCH1, PDE4A, FLVCR2,
ADIRF, ID3, CLCA2, RHOV, KLHDC7A, SAT1, EPS8L2, ADAMTS7, MGRN1, CLU, SEMA3B, LY6D, GABARAPL2, GPR87, ANGPTL4, INPP5D, AMZ1, CYGB, GM2A, TMEM63B, ST3GAL1, TIMP3, PROCR, RPS27L, SMIM10L2A,
FBXO2, PAPLN, NECTIN4, SLC12A4, CYSRT1, EPAS1, PTAFR, LIMK2, FOSL1, AEN, MAP3K12, ATP5F1E, RP11-467J12.4, DGKA, PBXIP1, TNFRSF10A, SERPINA1, SLC52A1, RAP2B, RTL5, ZNF385A, ISCU, EML2, CITED2, DUSP3,
EDN2, IGHVII-30-43, EFNA1, DYRK1B, GLUL, CREG2, CCNP, NOCT, RPS6KA2, TCEA3, PIDD1, CTSH, RFX5, ZC3H12A, NACC2, TMC6, SLC4A3, NADSYN1, LMCD1, DPYSL4, FHL2, LRATD1, TSC22D3, AQP3, SERPINE1,
CYFIP2, BBC3, CLSTN3, APLP1, BCL2L1, COL17A1, DRD2, MAPK8IP3, KLK6, IRF2BP2, ZMAT3, MAPK4, QPRT, KDM4B, MDM2, STK40, NR4A1, CEBPB, CRACR2B, KIAA0513, FGF18, B4GALT1, PLAU, MAF, TECPR1

Down-regulated or lower (250):
ACAD9 ACLY ADCY3 AHSA1 ANP32B ANXA5 ARHGAP33 ARHGEF39 ASF1B ATAD2 AURKA AURKB BDH1 BIRC5 BRCA1 BRI3BP C19orf48P C21orf58 C2CD4C C9orf40 CABLES2 CALML4 CCNB1 CCNB2 CCNE2
CCNF CDC20 CDC25A CDC25C CDC45 CDC6 CDCA3 CDCA4 CDCA5 CDCA7 CDCA8 CDK2 CDKN2C CDKN3 CDT1 CENPA CENPM CENPN CENPO CHAF1A CHAF1B CHDH CIT CKAP2L CKS1B
CLSPN CSTF2 CTPS1 DCLRE1B DDX11 DDX12P DHFR DHTKD1 DNAJC9 DNMT1 DNMT3B DPYSL2 DSCC1 DTL DUT E2F1 E2F2 E2F8 EBNA1BP2 EEF1A1 EIF3L EIF4A3 EIF4EBP2 EME1 ESPL1
EXO1 EXOSC2 FANCA FANCI FDPS FEN1 FKBP5 FMNL3 FOXM1 FUS GINS1 GINS2 GINS3 GRIK3 GTSE1 H1-0 H2AX H2AZ1 H2BC11 H3C8 HADH HASPIN HAUS4 HAUS8 HELLS
HIRIP3 HJURP HMGB1 HMGB2 HMGN2 HNRNPA1 HNRNPAB HNRNPD HNRNPF HNRNPUL2-BSCL2 HSPA2 ICMT IMPA2 INCENP IQGAP3 ITPR3 KIF18B KIF20A KIF23 KIF2C KIFC1 KPNA2 LMNB1 LOXL3 LRP8
LRR1 MCM10 MCM2 MCM3 MCM4 MCM5 MCM6 MCM7 MDC1 METTL3 MGAT3 MKI67 MND1 MTARC1 MTFR2 MTHFD1 MXD3 MYBL2 MYO19 NASP NCAPD2 NCAPD3 NCAPG2 NCAPH NES
NONO NOP56 NRM NSD2 NUP188 NUP214 NUP85 ODF2 OLFM1 ORC1 PAQR4 PARP1 PASK PBK PCLAF PCNA PHF19 PHGDH PIF1 PIMREG PKMYT1 PLK1 POC1A POLA2 POLD1
POLE POLR1E PRC1 PRIM1 PRIMA1 PRR11 PSMC3IP PSRC1 PTDSS1 PTMA PTTG1 RACGAP1 RAD51 RAD54L RAN RANBP1 RECQL4 RFC2 RFC5 RHNO1 RIBC2 RMI2 RPL10A RPL14 RPL3
RPL4 RPS6 RRM2 RUMY3 SACK1D SAPCD2 SEPTIN3 SF3B3 SKA3 SLC25A5 SLC29A1 SLC7A1 SNRPD3 SPAG5 SPC24 SPC25 SRSF2 SRSF7 SSRP1 STMN1 TACC3 TAF15 TCF19 TENT4A TFDP1
TICRR TIMELESS TK1 TLCD3A TMEM97 TMPO TPX2 TRAIP TRIP13 TROAP TUBA1B TUBA1C TUBB UBE2C UBE2S UBE2T UHRF1 UNG WDR62 WDR76 YBX1 YBX2 YWHAH ZNF367 ZWINT
